CPC012 NPC 24H-BRD-K16290432-10.0
Homo sapiens, Enrichr library LINCS L1000 Chem Pert

Set type: genes differentially expressed after treatment with a drug or compound
Resource: https://clue.io/

Up-regulated or higher (100):
- PLP1 (proteolipid protein 1)
- SMC1A (structural maintenance of chromosomes 1A)
- PLS3 (plastin 3)
- DCAF10 (DDB1 and CUL4 associated factor 10)
- GRID2 (glutamate ionotropic receptor delta type subunit 2)
- POLR3F (RNA polymerase III subunit F)
- CYP2E1 (cytochrome P450 family 2 subfamily E member 1)
- PTK2B (protein tyrosine kinase 2 beta)
- CPA4 (carboxypeptidase A4)
- SERPINB3 (serpin family B member 3)
- ERLIN1 (ER lipid raft associated 1)
- RBM15B (RNA binding motif protein 15B)
- RPL31 (ribosomal protein L31)
- PODXL (podocalyxin like)
- PLOD2 (procollagen-lysine,2-oxoglutarate 5-dioxygenase 2)
- CBLL1 (Cbl proto-oncogene like 1)
- CREB1 (cAMP responsive element binding protein 1)
- COL8A2 (collagen type VIII alpha 2 chain)
- IMPG1 (interphotoreceptor matrix proteoglycan 1)
- ASRGL1 (asparaginase and isoaspartyl peptidase 1)
- SRPK3 (SRSF protein kinase 3)
- RNASEH2A (ribonuclease H2 subunit A)
- PLSCR2 (phospholipid scramblase 2)
- KLHL27 (kelch like family member 27)
- MVB12B (multivesicular body subunit 12B)
- TRIM13 (tripartite motif containing 13)
- PMAIP1 (phorbol-12-myristate-13-acetate-induced protein 1)
- IPPK (inositol-pentakisphosphate 2-kinase)
- ATP2C1 (ATPase secretory pathway Ca2+ transporting 1)
- SLC27A3 (solute carrier family 27 member 3)
- ADAM10 (ADAM metallopeptidase domain 10)
- SSTR3 (somatostatin receptor 3)
- ECD (ecdysoneless cell cycle regulator)
- SEC61A2 (SEC61 translocon subunit alpha 2)
- SPPL2B (signal peptide peptidase like 2B)
- SLC3A2 (solute carrier family 3 member 2)
- SOD2 (superoxide dismutase 2)
- DNAJB2 (DnaJ heat shock protein family (Hsp40) member B2)
- CAMSAP2 (calmodulin regulated spectrin associated protein family member 2)
- SQLE (squalene epoxidase)
- PLXNB1 (plexin B1)
- SNCA (synuclein alpha)
- ANKRD12 (ankyrin repeat domain 12)
- CDHR1 (cadherin related family member 1)
- BAX (BCL2 associated X, apoptosis regulator)
- PLXNA1 (plexin A1)
- SERPINB13 (serpin family B member 13)
- CD81 (CD81 molecule)
- AKAP13 (A-kinase anchoring protein 13)
- SLC30A10 (solute carrier family 30 member 10)
- CLN3 (CLN3 lysosomal/endosomal transmembrane protein, battenin)
- SLC35E2A (solute carrier family 35 member E2A (pseudogene))
- PLVAP (plasmalemma vesicle associated protein)
- RFPL2 (ret finger protein like 2)
- ERC2 (ELKS/RAB6-interacting/CAST family member 2)
- CDC42 (cell division cycle 42)
- CTRB2 (chymotrypsinogen B2)
- PRX (periaxin)
- UBE2C (ubiquitin conjugating enzyme E2 C)
- PLSCR4 (phospholipid scramblase 4)
- IL6ST (interleukin 6 cytokine family signal transducer)
- SLC25A1 (solute carrier family 25 member 1)
- ADH5 (alcohol dehydrogenase 5 (class III), chi polypeptide)
- CYP2W1 (cytochrome P450 family 2 subfamily W member 1)
- SPN (sialophorin)
- DPY19L2P2 (DPY19L2 pseudogene 2)
- MAIP1 (matrix AAA peptidase interacting protein 1)
- SLC38A6 (solute carrier family 38 member 6)
- SYNGR3 (synaptogyrin 3)
- RFX1 (regulatory factor X1)
- PLXDC1 (plexin domain containing 1)
- GMFB (glia maturation factor beta)
- PTPN6 (protein tyrosine phosphatase non-receptor type 6)
- SNAPC3 (small nuclear RNA activating complex polypeptide 3)
- SRGN (serglycin)
- RRP8 (ribosomal RNA processing 8)
- APEH (acylaminoacyl-peptide hydrolase)
- DNAH9 (dynein axonemal heavy chain 9)
- PLA2G2E (phospholipase A2 group IIE)
- KAZN (kazrin, periplakin interacting protein)
- THAP11 (THAP domain containing 11)
- SPINK2 (serine peptidase inhibitor Kazal type 2)
- CD40 (CD40 molecule)
- SLC38A7 (solute carrier family 38 member 7)
- SLC22A5 (solute carrier family 22 member 5)
- SIKE1 (suppressor of IKBKE 1)
- ANKRA2 (ankyrin repeat family A member 2)
- SRC (SRC proto-oncogene, non-receptor tyrosine kinase)
- EP300 (EP300 lysine acetyltransferase)
- HADHA (hydroxyacyl-CoA dehydrogenase trifunctional multienzyme complex subunit alpha)
- PRKAG2 (protein kinase AMP-activated non-catalytic subunit gamma 2)
- SLC17A2 (solute carrier family 17 member 2)
- SLC22A1 (solute carrier family 22 member 1)
- SLC29A1 (solute carrier family 29 member 1 (Augustine blood group))
- RNMT (RNA guanine-7 methyltransferase)
- POP5 (POP5 ribonuclease P/MRP subunit)
- SNTB2 (syntrophin beta 2)
- ARID5A (AT-rich interaction domain 5A)
- CYP2J2 (cytochrome P450 family 2 subfamily J member 2)
- CCL25 (C-C motif chemokine ligand 25)

Down-regulated or lower (30):
ADCY2 AKIRIN2-AS1 ANK2 ARHGAP25 ARSD BHLHE40 CCL17 CD164 CLEC7A COX5B DLGAP1 ELP5 EP400 FKBP14 GBE1 H2AC4 HDC MACF1 MSH6 MYO1F PIN1 PLEKHH3 TMCO1 XPNPEP2 ZNF783
ZNF787 ZNF79 ZNHIT2 ZNHIT3 ZNHIT6
